Organism: Homo sapiens
Source: Enrichr library LINCS L1000 Chem Pert
Set type: genes differentially expressed after treatment with a drug or compound
Resource: https://clue.io/

Up-regulated or higher (39):
AASS AGL AK2 ATP2B2 ATP2C1 ATP6V1C1 BAHCC1 CFAP68 CLIP1 CLN5 CPOX CTAG2 CUL4B CYP3A43 DMPK EPHA3 ERBB3 FAM234B FN1 HNF4A KCNJ5 KLK3 LOC644450 LOX MIS18A
MYLK NQO2 NUDT7 PAIP1 PKLR PNLIPRP2 PSG3 PWP1 RFX1 SIKE1 SLC38A6 ST6GAL1 ZNF160 ZNF821

Down-regulated or lower (29):
ARHGEF3 RECK DICER1 NPRL3 DYRK1B DPYD SOS2 HMBS CASC3 MPP3 NR0B2 ALDH3B1 ATXN2 APOE KLHL20 ABHD5 FAM53B MYBL2 UBE3C ANGEL2 FASTKD5 ATF4 MAGI1 BMP7 ASMT
GPATCH8 CDKN1C ARL6IP4 FERMT2

Set: CPC017 A549 6H-n-linoleoylglycine-10.0
